Organism: Rattus norvegicus
Source: Enrichr library DrugMatrix
Set type: genes differentially expressed in rat or human cells and tissues after a compound
Resource: https://ntp.niehs.nih.gov/drugmatrix/

Up-regulated or higher (306):
Abcb10 Abcb6 Acaa2 Acadl Actl6a Adora3 Auh Akr1a1 Alad Anapc15 Anp32e Anxa1 Ap2m1 Arf5 Arl6ip5 Armc10 Atp5f1d Atp5mc3 Baat Bnip2 Bola1 Bpgm Bri3 C1qa C1qb
C1qbp C1qc Calm3 Capg Capn15 Cavin2 Cavin3 Cbln2 Ccdc12 Ccdc136 Ccdc80 Ccl6 Cd37 Cdc45 Cdh1 Cenpt Cfl1 Cggbp1 Chst10 Chst12 Churc1 Cib1 Ckap5 Cln6 Clns1a
Clpp Cma1 Cnot9 Cog2 Copz1 Cox5a Cstb Cuta Cxcl12 Daam1 Decr1 Dhrs11 Diaph1 Dis3l Dnajc9 Dnase1l3 Dohh Dpp7 Eef2 Eif2s1 Eif2s2 Eif3g Eif5 Emc10 Etf1
Exosc4 Exosc7 F5 Faap24 Fam174a Fancd2 Fbxo7 Fbxo9 Fcgrt Fcna Fen1 Fermt3 Fip1l1 Flna Fn3k Fos Galnt2 Gata1 Gda Ggh Ghdc Gins1 Glod5 Gnb1 Gpihbp1
Gpr21 Gpx3 Gpx8 Gstp1 Gtpbp2 Guk1 H1f0 Haus4 Haus7 Hdac1 Hdgfl2 Hmga2 Hmgb2 Hmgn1 Hmox1 Hnrnpk Hrg Hspa8 Hspe1 Ibsp Ier2 Ifngr1 Igfbp5 Incenp Inhbe
Irf9 Isyna1 Itm2c Itpa Jchain Kcna2 Kcnn4 Pnp Lat Lcn2 Ldha Lgals3bp Lgalsl Limd2 LOC286991 LOC366772 Ltap1 Lyar Lzts2 Macroh2a1 Ebf3 Marcks Mbd3 Mcpt1 Mdc1
Mif Minpp1 Mmp2 Mogs Mrpl17 Mrpl28 Mrps23 Mrps35 Mrps5 Msrb1 Mthfd1l Mybl2 Nap1l1 Nap1l4 Naxe Ncaph2 Ndufa10l1 Ndufa3 Ndufa5 Ndufaf8 Ndufb11 Ndufb8 Ndufs7 Ndufv2 Nedd8
Nek7 Nme2 Npc2 Npy Nr1h3 Nsun2 Nucks1 Nudt16l1 Nup37 Nup93 Odc1 Pabir1 Pbx3 Pcolce Pdlim1 Pecr Pfdn1 Pgls Phb2 Phpt1 Pias1 Pip4k2a Pitpnb Pklr Plpp3
Polr2i Pop7 Popdc2 Ppa1 Ppie Ppp1r14a Ppp3r1 Prg2 Prps1 Prpsap2 Psma5 Psma6 Psmb3 Psmc1 Psmc4 Psmd13 Psmd2 Psmd3 Psme1 Psme2 Ptpa Ptprj Pts Pttg1ip Puf60
Pycr2 Qki Rab11a Rbm10 Rbm17 Rbpms2 Rexo2 Rfc2 Rfc3 RGD1561181 RGD1563521 RGD1564906 Rgs12 Rnf19a Rpl21 Rpl32 Rpl39 Rps10 Rps11 Rps15 Rps20 Rps3a Rps6 S100a16 S100a4
S100a9 Sae1 Sars1 Sart3 Sdf2l1 Septin4 Sert1 Sgta Slc40a1 Smad5 Sms Snrnp27 Sod2 Sparc Sparcl1 Srrm2 St3gal5 Stt3b Sub1 Sumo3 Swi5 Tacr1 Tagln2 Tbce Tcp1
Tln1 Tmed7 Tmem14c Tmem176a Tmem223 Tmem256 Tmem50a Tnc Tob2 Tpm2 Trappc2l Trim27 Tsc22d4 Tst Ttc1 Tubb4b Txn1 Txnip Unc119 Urm1 Urod Use1 Usp5 Vdac2 Vps51
Wdr12 Wdr18 Wdr83os Ywhah Zdhhc16 Zfp36

Down-regulated or lower (294):
Acta2, Adam15, Adgre5, Adprs, Akap17a, Akt1, Akt2, Alas2, Alox15, Alox5ap, Als2cl, Amfr, Ankrd10, Anp32a, Ap1s2, Arf4, Arhgap11a, Arhgdib, Arhgef18, Arid1b, Arl5c, Arpc1b, Arrb2, Asns, Atosb,
Atp1a2, Atp1b3, Atp5f1a, Atp5mf, Atp5pb, Atp5po, Atp6v0b, B3GNT1, Babam2, Bcas2, Bloc1s2, Bnip3l, C17h6orf62-ps1, Ca2, Calm2, Canx, Ccdc47, Ccni, Cd36, Cd48, Cd53, Cd63, Cdc25b, Cdc42, Cdkn3,
Cdv3l1, Cert1, Chtopl1, Cic, Cks2, Cltc, Cmpk1, Cmtm7, Cnn2, Cnppd1, Col1a1, Col9a2, Copa, Cox7b, Coxfa4l3, Cpeb4, Creg1, Ctbp1, Ctse, Ctsz, Cul3, Cxxc5, Cyb561a3, Cycs, Cyp51,
Dazap1, Ddx27, Dek, Dennd4b, Dhrs1, Dnmt1, Dock8, Dstn, Dynll1, Ebf1, Eef1b2, Eef1e1, Eef1g, Eif4e2, Emb, Ewsr1, Fam111a, Fcnb, Fech, Fgf9, Fmnl3, Fth1, Gabarap, Gclm, Gdi2,
Glcci1, Glul, Gmfg, Gng2, Gpsm3, Gspt1, Gypc, H2ax, H2az2, Hbp1, Hck, Hemgn, Hip1r, Hipk1, Hmbs, Hmgb1, Hnrnpa1, Hnrnpf, Hnrnpm, Hopx, Hp, Hp1bp3, Hprt1, Hsbp1, Ifit1,
Il16, Il2rg, Kansl1l, Kel, Khk, Lamp1, Laptm5, Lbr, Lcp1, Ldhal1, Lgals3, LOC120102456, LOC312678, LOC685548, Lrg1, Lsm14a, Lsp1, Lyl1, Lyz2, Mgat3, Mgst1, Mki67, Mkrn1, Mob1a, Mpp1,
Mxd3, Myadm, Myh9, Myo1g, Ndufb10, Nedd4, Nisch, Nkg7, Nlgn2, Nme1, Nnt, Nop53, Npm1, Nubp1, Nudt21, Nudt4, Ogt, Ola1, Osbpl9, Ostf1, Otud4, Oxa1l, P4hb, Park7, Pcbp1,
Pcna, Pdia3, Pglyrp1, Phospho1, Pik3cd, Pitpna, Plac8, Plbd1, Plcl2, Pnrc2, Ppm1a, Ppp1cb, Ppp1cc, Ppp2r1b, Prc1, Prdx2, Prelid1, Prf1, Prpf38b, Prph, Prr13, Psma1, Ptp4a3, Ptpn18, Ptpn6,
Ptprc, Pum3, Rab11b, Rab5if, Rab6a, Rack1, Rai14, Raly, Ran, Rassf5, Rb1, Rbbp6, Rbbp7, Rbm39, RBMXRT, Resf1, Rgs19, Rhoa, Rnf10, Rnf130, Rpl10, Rpl10a, Rpl12, Rpl23, Rpl29,
Rpl6, Rps19, Rps5, Rps7-ps20, Rps8, Rpsa, Rraga, Rrm1, RT1-Da, Sdcbp, Selenop, Sf3b2, Slc16a1, Slc2a8, Slc38a2, Slc6a18, Slc7a9, Smap2, Smco4, Smim14, Snrpb, Snrpel1, Snw1, Snx3, Son,
Spop, Srsf11, Stmn1, Stmp1, Stradb, Sypl1, Syvn1, Tacc3, Tardbp, Tcp11l2, Tfrc, Tgoln2, Tlnrd1, Tmcc2, Tmed2, Top1, Tor1aip1, Tpm4, Trak2, Tram1, Trir, Tspan3, Ttn, Tuba1b, Tubb5,
Tyrobp, Ube2b, Ubl3, Ubqln1, Ubr7, Ucp2, Uqcrh, Usp7, Vim, Xpo7, Ybx1, Ybx3, Ypel4, Zbtb7a, Zfand6, Zfhx4, Zfp36l2, Zfp638, Zfx

Gene set: Noscapine-570 mg/kg in CMC-Rat-Bone marrow-3d
